BRD-K51189903_-666_MCF7_24.0_h_10.0_um
Homo sapiens, Harmonizome dataset LINCS L1000 CMAP Signatures of Differentially Expressed Genes for Small Molecules

Set type: small molecule perturbation
Association: gene-small molecule associations by differential expression of gene following small molecule perturbation
Measurement: gene expression by L1000 assay

Increased expression (40):
1060P11.3, ASNS, ASS1, ATF4, CBS, CD44, CDKN1A, CHAC1, CLIC4, COL11A1, CXCL10, CXCL11, CXCL9, DCN, DDIT4, DEPP1, GADD45A, GPNMB, H2AC6, H2BC21, IGL, LAP3, MME, NUPR1, PCK2,
PHGDH, PLK2, PSAT1, SARS1, SFRP1, SLC38A2, SLC7A11, SLC7A7, SPON2, TARS1, TRIB3, TRIM2, TSC22D3, VAT1, YARS1

Decreased expression (18):
- BIRC5 (baculoviral IAP repeat containing 5)
- CAV2 (caveolin 2)
- COCH (cochlin)
- FABP5 (fatty acid binding protein 5)
- HAL (histidine ammonia-lyase)
- HAT1 (histone acetyltransferase 1)
- LPL (lipoprotein lipase)
- MXRA7 (matrix remodeling associated 7)
- ODC1 (ornithine decarboxylase 1)
- PLK1 (polo like kinase 1)
- RPS11 (ribosomal protein S11)
- RPS21 (ribosomal protein S21)
- SDC4 (syndecan 4)
- SELENOW (selenoprotein W)
- SFTPA2 (surfactant protein A2)
- SFTPB (surfactant protein B)
- UBE2C (ubiquitin conjugating enzyme E2 C)
- UGCG (UDP-glucose ceramide glucosyltransferase)
